CPC008 PC3 24H-ncgc00182362-01-10.0
Homo sapiens, Enrichr library LINCS L1000 Chem Pert

Set type: genes differentially expressed after treatment with a drug or compound
Resource: https://clue.io/

Up-regulated or higher (97):
- KIF2C (kinesin family member 2C)
- EP300 (EP300 lysine acetyltransferase)
- ASF1A (anti-silencing function 1A histone chaperone)
- BNC2 (basonuclin zinc finger protein 2)
- ERAP1 (endoplasmic reticulum aminopeptidase 1)
- DCUN1D4 (defective in cullin neddylation 1 domain containing 4)
- ACAP1 (ArfGAP with coiled-coil, ankyrin repeat and PH domains 1)
- CD81 (CD81 molecule)
- ASRGL1 (asparaginase and isoaspartyl peptidase 1)
- ADH5 (alcohol dehydrogenase 5 (class III), chi polypeptide)
- DNAI2 (dynein axonemal intermediate chain 2)
- ANKRD12 (ankyrin repeat domain 12)
- LOXL1 (lysyl oxidase like 1)
- ASXL2 (ASXL transcriptional regulator 2)
- AP3S2 (adaptor related protein complex 3 subunit sigma 2)
- EDA2R (ectodysplasin A2 receptor)
- SMC1A (structural maintenance of chromosomes 1A)
- CSF3R (colony stimulating factor 3 receptor)
- CCL25 (C-C motif chemokine ligand 25)
- PKLR (pyruvate kinase L/R)
- ACTG1 (actin gamma 1)
- ADH1B (alcohol dehydrogenase 1B (class I), beta polypeptide)
- C11orf71 (chromosome 11 open reading frame 71)
- RBM15B (RNA binding motif protein 15B)
- HLTF (helicase like transcription factor)
- COL8A2 (collagen type VIII alpha 2 chain)
- HEBP1 (heme binding protein 1)
- SZRD1 (SUZ RNA binding domain containing 1)
- TMEM258 (transmembrane protein 258)
- CASP1 (caspase 1)
- CCDC25 (coiled-coil domain containing 25)
- ARIH1 (ariadne RBR E3 ubiquitin protein ligase 1)
- JUN (Jun proto-oncogene, AP-1 transcription factor subunit)
- CDH15 (cadherin 15)
- APOE (apolipoprotein E)
- GUCY1B2 (guanylate cyclase 1 soluble subunit beta 2 (pseudogene))
- SYNGR3 (synaptogyrin 3)
- CAPZA2 (capping actin protein of muscle Z-line subunit alpha 2)
- XPNPEP1 (X-prolyl aminopeptidase 1)
- CDC40 (cell division cycle 40)
- CLN3 (CLN3 lysosomal/endosomal transmembrane protein, battenin)
- APEH (acylaminoacyl-peptide hydrolase)
- TRIB1 (tribbles pseudokinase 1)
- ALDOB (aldolase, fructose-bisphosphate B)
- PTK2B (protein tyrosine kinase 2 beta)
- CDKN2A (cyclin dependent kinase inhibitor 2A)
- DPM2 (dolichyl-phosphate mannosyltransferase subunit 2, regulatory)
- UBQLN2 (ubiquilin 2)
- DLGAP4 (DLG associated protein 4)
- RPS6KA1 (ribosomal protein S6 kinase A1)
- HNF4G (hepatocyte nuclear factor 4 gamma)
- CRIM1 (cysteine rich transmembrane BMP regulator 1)
- RBMX (RNA binding motif protein X-linked)
- MPC2 (mitochondrial pyruvate carrier 2)
- CDKN2D (cyclin dependent kinase inhibitor 2D)
- CDHR1 (cadherin related family member 1)
- ARHGEF3 (Rho guanine nucleotide exchange factor 3)
- PMM2 (phosphomannomutase 2)
- MAIP1 (matrix AAA peptidase interacting protein 1)
- CT62 (cancer/testis associated 62)
- AHNAK (AHNAK nucleoprotein)
- HOMER2 (homer scaffold protein 2)
- EPOR (erythropoietin receptor)
- GUCY1B1 (guanylate cyclase 1 soluble subunit beta 1)
- CDH3 (cadherin 3)
- PKP3 (plakophilin 3)
- CCR3 (C-C motif chemokine receptor 3)
- ADCY2 (adenylate cyclase 2)
- CPA4 (carboxypeptidase A4)
- NPC1 (NPC intracellular cholesterol transporter 1)
- CA5BP1 (carbonic anhydrase 5B pseudogene 1)
- ARIH2 (ariadne RBR E3 ubiquitin protein ligase 2)
- HEMK1 (HemK methyltransferase 1, mitochondrial release factors N(5)-glutamine)
- CFH (complement factor H)
- BCR (BCR activator of RhoGEF and GTPase)
- POLD4 (DNA polymerase delta 4, accessory subunit)
- E2F2 (E2F transcription factor 2)
- ABHD2 (abhydrolase domain containing 2, acylglycerol lipase)
- HLF (HLF transcription factor, PAR bZIP family member)
- DCAF10 (DDB1 and CUL4 associated factor 10)
- ERLIN1 (ER lipid raft associated 1)
- FOXJ2 (forkhead box J2)
- GYS1 (glycogen synthase 1)
- AZGP1P1 (AZGP1 pseudogene 1)
- SDHAF3 (succinate dehydrogenase complex assembly factor 3)
- PRCP (prolylcarboxypeptidase)
- DNASE1L1 (deoxyribonuclease 1 like 1)
- COL1A1 (collagen type I alpha 1 chain)
- GPR107 (G protein-coupled receptor 107)
- PPCDC (phosphopantothenoylcysteine decarboxylase)
- CGGBP1 (CGG triplet repeat binding protein 1)
- UBE2C (ubiquitin conjugating enzyme E2 C)
- EDEM3 (ER degradation enhancing alpha-mannosidase like protein 3)
- CROCC (ciliary rootlet coiled-coil, rootletin)
- CEP76 (centrosomal protein 76)
- ANP32A (acidic nuclear phosphoprotein 32 family member A)
- GRTP1 (growth hormone regulated TBC protein 1)

Down-regulated or lower (61):
ACSBG1, ADAMTS7, AFF1, AKTIP, ALDH3B1, ANAPC5, ANKRD2, ATF1, ATP2A3, AURKA, BAHCC1, BCAR3, BHLHE40, CALU, CASP10, CLN3, CLPP, CNOT4, COL4A3, COX5B, COX7A2, COX7B, CR2, DIMT1, DNAH6,
DUSP3, DYRK1B, FZD1, GABBR1, GFPT1, GPR161, H2AC4, H2AC6, HESX1, HLA-DMA, HNRNPH3, IGFALS, IL22RA1, INHBE, IPO9, JMJD6, LINC01565, MAPKAPK2, MRPL24, MYL9, NRP1, OTOF, PPFIBP2, PPIA, PSORS1C2,
RAB27A, RECK, SNX6, SPAG7, TOX4, TPI1, TRAPPC6A, TRIM2, ZNF83, ZSCAN18, ZSCAN2
